# A-Vietnam-1203_CIP048_RG3-2004(H5N1)mutPB2-627E_18Hour_None_GSE43203

Organism: Homo sapiens
Source: Harmonizome dataset GEO Signatures of Differentially Expressed Genes for Viral Infections
Set type: virus perturbation
Association: gene-virus associations by differential expression of gene following viral infection
Measurement: gene expression by microarray

Increased expression (301):
HOXA7, TLR7, THAP2, IL33R, WDR49, MYO1G, IFIH1, TMA7, POM121, TMEM31, ENY2, ALDOC, NCOA7, SLC17A8, NBPF3, CBFB, PDE1A, PLSCR2, LOC727820, PTX3, CDKN1B, ZIC5, ASAP1-IT1, CCL20, C9orf153,
ARID4B, SAG, ZFX, NBPF11, SYCE3, TPTE, FAM13B, DCP1A, HSPA6, HERC5, AMPD1, IFIT2, GCG, LGALS9C, SPACDR, TAF3, GSTK1, RPS2P32, HEXIM1, LASP1NB, AVIL, HRH1, CDO1, FAP, KRT37,
ITIH4, PSMD8, PPP2R5C, KIAA0319, LYN, ZNF253, TYROBP, RPGRIP1, CCDC30, CSF2, GPCPD1, AGBL2, RGS16, GNA13, CNDP1, TLL2, RSPH10B, SMG8, ID2, NXF1, RSAD2, HSPB9, NHLH1, WFDC6, TAPBP,
TPST1, FGF2, BTN2A1, SETD5, TMPRSS11B, PPP6C, SMIM43, F13B, CD69, PHACTR4, MRPL52, ZBP1, ZRSR2, CEP20, ARF1, FOXD4, EDN1, TNFSF15, TAC3, SNHG11, SPRY4, LINC02880, MARVELD2, POLR2J4, MED27,
ZBBX, TPI1, LXN, CPT1C, ZNF69, NR3C1, LOC100506253, ZNF714, FAM32A, ELL2, TRIM43, DRAM1, PAPLN, CIMIP2C, METTL21C, AURKC, CBFA2T3, UBL3, LINC02908, H2BC10, ROPN1L, MT1B, NME5, H2BC11, TOB1,
SRSF7, C9orf85, PPME1, PLA2R1, BTBD18, ZNF530, CALM1, ENC1, UBQLNL, LOC399491, CYBRD1, PAPOLG, AHI1, KRT31, LOC100506548, SPTY2D1, LAT2, MINDY2, HNRNPD, MT2A, RNF141, C4BPA, IRX5, HOXC9, PCGF5,
INIP, ZCCHC3, H2AC7, BTBD7, LOC401098, SSR1, ZNF425, APRG1, TNF, RYBP, IPMK, MAK16, CCL5, LINC00326, FRZB, PTPRC, LOC100128176, DUSP6, ZNF91, TCF25, GJA4, DQX1, ZNF596, TMSB15A, CRY1,
MAP3K8, AGER, DLX6, MGARP, MSH4, GOLGA8IP, ITGB7, ADAMTS2, DDX3X, IL26, ARPC4-TTLL3, TBCC, PTP4A1, SNX29P2, HRAS, IL17RA, GOT1L1, DPY19L2P4, HDAC9, ZBTB38, CLP1, TRA2B, IFI27, CDH16, HBS1L,
TLE4, ZNF257, MYO1F, MX2, CFAP184, STAG3, KIAA2013, LOC100129397, BCOR, SLC25A36, RIMS2, SLC2A12, SCML1, IFIT1, PCBP1-AS1, FOS, RPL15, APPBP2, TMEM196, CFAP251, NR4A3, MKRN7P, KLHL5, IFNA5, YKT6,
LOC100131564, C5orf15, RBM15, TRBV5-4, NUFIP2, DPH5, RAN, BIVM, ATG3, UBE2J1, MNX1, LINC01963, RPL10L, ZNF135, DBR1, PPP1R18, G2E3, C1orf162, ZNF461, CAMK2N1, RMND5A, PASD1, IL20RB, ACTA1, COL21A1,
RRAD, PRR14L, FAM114A2, YWHAE, ZNF585A, AKAP8L, GBP3, AHSA1, CYTIP, EFNA2, USP18, DYNLT2, COPZ2, BMI1, SLC30A7, SPATA1, LOC100506473, ZNF654, LOC100507537, CFAP53, OASL, CXCR4, AFTPH, HBEGF, SNAI1,
KMT5A, NDUFS7, OSTM1, DCDC1, IL2, CDKN1A, TAL1, KLHL15, EPM2A, BTC, RHOH, REG1CP, NPR2, OSM, DYNLT2B, NRGN, HIGD2A, PIF1, NUP50, LOC100507140, OVOL1, PLGLB1, PLAAT1, TMEM217, STRN,
ZCCHC2

Decreased expression (299):
GCN1, SORT1, COPA, ABCF1, ASMTL, DIP2B, DNAAF9, MRPL43, KIF13B, FANCA, TET1, SMARCB1, SDHAF1, GTF3C1, PTCD1, PLD1, ECT2, IGFLR1, WNT11, SLC17A2, TUBA4A, RWDD2A, KATNAL1, SCRN1, FANCE,
C11orf52, SQLE, PLAAT3, FN3KRP, DFFB, ARHGEF28, TRAPPC11, CDCA4, SMARCA4, TFRC, NEURL4, NLRX1, BTBD9, RCL1, NTN1, ISCA2, MUS81, NUP85, F11R, RNFT2, PLCH1, PXDC1, MDM4, KDM4C, IGFBPL1,
ASB13, DUSP10, AIFM2, AP1M1, DAGLB, SPTLC3, TLR6, UBR3, BRCA1, CBX8, EDC3, LIPT2, ZBTB3, RHOU, PLAU, PYGB, RIOK2, ERC1, HASPIN, RPUSD4, LOC388242, ADAMTSL3, SPATS2, KPNA4, ITGAV,
ZNRF1, ALG1L1P, SNX33, COBLL1, NSUN5P2, CDK20, C1orf116, SETD3, CIITA, ZNF365, CPT1A, PLPP3, VPS54, GFM2, TBCD, MYO1D, ADRB2, TSEN34, DNAJC1, SPECC1L, GRN, L3MBTL3, ZNF706, COL13A1, RARS1,
MOB3A, ATRN, PCM1, COPB2, ZFYVE26, LOC440300, MRPS12, WASHC2C, WDR6, RIMBP3, CCT4, MTMR4, GAPDH, GLG1, SLAIN1, ADGRF1, TBC1D8B, PARP1, MTCH1, PYCR3, SUPT6H, DLG3, NUDT4, DEPP1, POC5,
GLP1R, DYNC1I1, RAB24, MALSU1, SEMA3C, VILL, GPKOW, PABPC4L, AGFG2, ANXA11, CTBP2, BCAP31, OXGR1, TEC, TRERF1, PAQR5, TMSB4Y, SACK1F, RNF185, SPG11, HSP90AB1, GOLGB1, ZNF318, UHRF2, MEGF6,
EPHA7, CYTH1, DLD, BOLA1, ARFGEF3, TBP, IRF2, GLIS3, OCRL, PYGL, TIAM2, FBXL20, DVL2, LRRC47, ZNF653, TNS3, LOC100507217, TRIM27, RECQL5, VCP, RAD52, SENP8, ZNF594, ANKS6, TBC1D9B,
PEX13, EEIG1, ZNF250, METTL1, OSBPL6, LYSMD4, SPAG5, ZXDA, SNPH, ABCA1, RAB3D, SNX29, DCBLD1, PISD, RBM33, FADS3, TRMT10C, SGTB, TWIST1, MCC, PRLHR, SFI1, VIPAS39, EXOC7, SLC25A22,
EGFR, CTNNB1, HSF2BP, ARID3B, CLCF1, MLXIP, TMEM127, NAGLU, STOX2, IQSEC1, AFDN, SZT2, AIMP2, ERBB2, LOC390705, LTBP2, FOSL2, YDJC, FAT1, HNRNPU, MEPCE, IGFBP3, HCG27, LEO1, MYO7A,
ESPL1, PURB, CLK3, PTCD2, PRDM10, BCL2L14, VRK3, SMC5, BIRC3, AP2A2, NOC3L, RXRA, CHDH, TARDBP, BOP1, CDK18, POU6F1, GLS, NLE1, TRMU, ASB9, FASN, RABGGTB, MAP1B, SLC39A14,
NOTCH1, RTKN2, TANC2, RBM45, DYRK3, CCDC127, SH3PXD2B, RUSF1, KAT8, PHLDB2, EXOSC3, ZNF165, ADAT2, GEMIN4, LGALS8-AS1, SAPCD2, S1PR2, ZNF609, PFKP, TMEM132A, SASS6, FBXO16, SLC43A3, CHAF1B, SMYD4,
XRCC1, ZFHX3, RPP25, INF2, HMOX2, SLC60A1, TECPR2, ARVCF, IST1, ZNF561, TBC1D5, CCNB2, PCDH1, NACAD, B3GALT4, ADCY7, CPS1, PPP1R3B, RAB11FIP4, PCDHB12, RTTN, L3MBTL2, LRPPRC, TEX10

Study: GSE43203
Link: http://www.ncbi.nlm.nih.gov/geo/query/acc.cgi?acc=GSE43203
